# F2R knockdown 96h HEPG2

Organism: Homo sapiens
Source: Enrichr library L1000 Kinase and GPCR Perturbations
Set type: genes differentially expressed after knockdown, knockout, mutation or overexpression of the named gene
Resource: https://clue.io/

Up-regulated or higher (300):
A4GNT, AARS1, ABCB11, ABCD4, ABHD6, ABT1, ACHE, ACSL6, ADAM18, ADAM8, ADGRE3, ADH1C, ADRA1B, AFF4, AHSA1, ALDOB, ALPI, AMELY, ANKS1B, APBA1, ARHGAP12, ARHGAP26, ARHGAP5, ATAD2, ATRX,
ATXN3, AZIN1, B3GALT5, BBS9, BCKDHB, BCORL1, BMP6, BPESC1, BTNL3, BZW2, C17orf75, C3AR1, C3orf36, C8B, CA7, CASK, CASP10, CCKAR, CDC123, CDC37, CDHR1, CDK2AP2, CEBPG, CENPQ, CEP152,
CERNA1, CFAP46, CHAT, CHRM3, CHRND, CORO1C, CPEB3, CST2, DAGLA, DCAKD, DDX4, DDX52, DGKB, DHX34, DKFZP547G183, DNAJC28, DOC2B, DOP1B, DPYSL4, DRD3, DYM, EIF4E, ELP5, EMC1, EPPK1,
FAM182B, FAM224A, FBL, FCAR, FGF21, FGF8, FHL5, FLJ11292, FMNL1, FSHR, GADD45G, GALR2, GAP43, GARNL3, GCK, GDNF, GEMIN7, GLRA3, GNL3L, GORASP2, GPATCH4, GPLD1, GRM7, GSG1, GSTM4,
GTF3C5, GUCY1A2, GYPE, H3C11, H6PD, HCCS, HCN4, HHIPL2, HMGB3, HOXC11, HOXD3, HRH4, HSD11B1, HUWE1, IARS2, IFNA17, IFT54, IL33R, IMPG1, INHBE, INTS13, ITFG2, KAT5, KCNIP1, KCNV2,
KEL, KIF25-AS1, KIR2DL4, KLF13, KLK15, KMT5A, KRT12, KRTAP2-4, L3MBTL1, LAS1L, LETM1, LIN28A, LINS1, LOC100130331, LOC100130741, LOC100506571, LOC389906, LOC80054, LPCAT4, LZTS1, MAP3K3, MAT1A, MED9, MGC4859, MRPS18C,
MS4A5, MSRA, MTHFD2, MTM1, MUC6, MYO1E, MYO7A, MYO9B, NCAPH2, NCKIPSD, NCLN, NCR2, NOVA1, NOX3, NPHS1, NPHS2, NPY2R, NXF2, OCM2, ONECUT1, OPRL1, OR10C1, OR1E1, OR7A10, OR7E87P,
OSM, P2RX2, PAPOLB, PAPPA2, PAX1, PCDH11Y, PCSK6, PDE11A, PID1, PILRA, PITPNM3, PLA2R1, PLCB3, PLD3, PMCHL1, PNLIPRP2, POLH, POU1F1, POU4F3, PPFIA1, PPP4R4, PRKCG, PRPF4, PSG2, PTEN,
PTPN2, PURA, PURG, RAD51C, RAD52, RAPGEF4, RARB, RASSF4, RBFA, RFC2, RFPL3S, RFX3, RGS9, RND3, RNF111, RPA4, RPL13, RPL7, RRP8, SCGN, SCN11A, SCN8A, SEMA3D, SETDB1, SIAH1,
SIN3B, SLC12A4, SLC25A3, SLC4A10, SLC5A5, SLC6A1, SMARCA2, SMIM8, SMOX, SOCS6, SOX18, SPATA1, SPN, SREK1, SSTR4, STIP1, SYF2, TAPT1, TAS2R13, TAS2R9, TBC1D12, TBC1D22A, TBX10, TBX4, TCF25,
TERF1, TEX15, TEX28, TF, THAP9, THRAP3, TIMELESS, TMEM143, TMEM8B, TNFRSF4, TNFSF11, TNNI3K, TOB2, TP63, TRAPPC6A, TRAV8-3, TRPC2, TSSC4, TTC19, TTTY2, TUBA4B, TUT4, TXLNG, UBE2K, USP21,
UTF1, VAV2, VPS53, WDR73, XIAP, YWHAH, YWHAH-AS1, YY1, ZBBX, ZC3H4, ZFP2, ZNF160, ZNF180, ZNF214, ZNF224, ZNF280A, ZNF322P1, ZNF343, ZNF355P, ZNF512B, ZNF682, ZNF7, ZNF770, ZNF771, ZNF839

Down-regulated or lower (300):
STUB1 MAP3K11 DIAPH2-AS1 TUBA1A HAUS7 SNAPC5 ZSCAN32 PTBP3 GOLGA6A KAT6A PPP1R11 GNAI3 HEPH RANGAP1 IKZF3 SCNN1G LOC100131532 TIMM17B MKRN2 ARHGEF10L USP27X CCN2 FN1 INAVA MADD
AUNIP SMAGP SLC11A2 RBMX2 LOC282997 ZBED2 ARHGAP1 ADAM19 KCTD2 TACC2 HDAC5 RS1 MFSD12 EDF1 ZNF33B USP25 PCCA GNAS EPS15L1 MCFD2 PRKRIP1 PHF2 ATR NUDT7 NDUFA9
LRP1 SGF29 C13ORF41 MYCBP TACSTD2 SYDE1 MAPK1IP1L TRAF2 MRPS18A NAGLU MRM1 STK38 TMEM50A EDRF1 TUFM KIR3DL1 DNAJC8 VSTM4 CXCR3 PLEKHM2 TRDN WASHC3 PKNOX1 TADA3 TMEM222
TMSB10 TIMCC PARP1 CD8A PRKAG2 ATXN8OS KIFBP MXD3 SPHK1 DYNC2I1 SC5D RPP30 CBLL1 REXO4 COPS7B E2F6 MAP4 PPIA SRSF7 UNC45A USP10 BAZ2B HIRIP3 CD79A CBX5
ZNF148 PSMD2 RAB22A AURKA SRRM1 RPL32 SAP30L CYREN SLC66A1 ZNF821 ZNF202 CCDC28B RASA3 LAMP2 ZNF510 MRPL13 CASQ2 SOX11 ST3GAL2 POLR1D TIMP1 MDFI MTMR1 PLEKHA8P1 MIIP
FILIP1L TANK NXN AKT2 SLC26A10P TMEM80 ZMYM4 PRMT2 RNASEH2B SNUPN DHRS12 ZIC4 IDH1 DAZAP2 CALCA ANK1 R3HCC1 SSH3 CEMP1 DRD4 GPR21 EIF2AK2 FUT4 ZNF783 EIF1
CEACAM21 GPR107 MECP2 CFL1 MTR DTX4 GNA11 S100A13 BARD1 RPL9 OGG1 ACADVL PRKCA LY9 LEF1 L1CAM TCHH EEF1A1 MET ABI3BP METTL25B SIGLEC8 TRAPPC3 MED20 SP2
KIF20B SMAD3 MTHFS VILL KIF1C TMEM184C EFEMP2 GSTCD GZMM AKAP6 DYNC1LI2 A2M FHL3 ZNF35 ZNF75D SLC17A2 ADAM20 EXTL1 NOL8 KCNE4 ABCC10 PHF20 RPL22 AVP GLRA1
OGDHL PSMD1 ZFHX4 CYP2C19 ORAI2 LOC100127886 BRPF1 PPP1R12A MAP7D1 ALKBH4 OSBPL10 HTR4 STAG1 CBR3 PXN TPGS2 ASF1B JPH2 SDC1 ADAM5 FIS1 CABP2 BLVRA UBE3B CSTF1
MAP1B TUBD1 MRPS14 FAM162A APEX1 ING3 TBC1D29P PFN1 TMEM33 JAK3 DNAJB12 BTF3 SIPA1 TRIB1 FNTB ADGRL1 BRD2 CYP27A1 NOL9 RPS14 DPF3 AK2 THAP11 SH3BGRL3 SPOUT1
ARHGAP45 ANGEL2 PTDSS2 ATG10 DSTYK PRR14L KIAA0040 OR1G1 MTHFD1 ZDHHC18 PYCR1 SPON2 SETMAR SMAD9 SPATA2 SRRT ACAP2 SLC35F6 NDRG3 H4C1 MAP2K4 JPT2 GUCY2F SLC6A5 PSMB5
EMSY POLR2J2 MAP7D3 LUC7L2 ZNF143 ENTR1 GABARAPL1 CD27 TCTN3 KPNA1 WDR77 CBFA2T2 DYRK1B PLA2G10 CCDC82 KRTAP5-9 RRBP1 RENBP KIF2A FOXN3-AS2 GZMH SHCBP1L APPBP2 SRSF11 EXOSC9
